Defect Monozygotic Twins Discordant GSE52249 1
Homo sapiens, Enrichr library RNAseq Automatic GEO Signatures Human

Study: GSE52249
Set type: genes differentially expressed between conditions of a GEO RNA-seq study

Up-regulated or higher (250):
NNAT, COL10A1, ZNF208, TRIM60P18, BCAN, NF1P8, RP11-478C6.6, PCDHB15, ZNF850, MYOZ1, CADPS2, ZNF849P, PIWIL2, ZNF829, PPP1R2P10, PDZD2, RTBDN, ZNF253, KDM4E, ZNF69, BBS9, ERBB3, ZNF229, PNPLA5, NEK2P4,
ZNF66, CRYBG1, ELMO3, ZNF493, CTSF, PHC1P1, GART, NR1I2, DDX21, HERC6, ZNF528, ZNF676, PLPP2, ZNF737, SIRT1, ZNF878, SH2D3A, SLC43A1, VN1R85P, COBL, NRN1L, ZNF560, DPPA5, PLAAT5, SLC18A2,
CXCL16, ACE, CTD-2554C21.2, DOCK9, TRIM6, HCN2, FKBP4, AC104131.1, RP11-420K14.3, SLC4A11, JARID2, SNAI3, ZNF398, ALPK3, VN1R93P, RASGRP2, TRIB3, PPP1R16B, GARS1, EGFL6, CH507-9B2.1, CDCA7L, CTPS2, USP32, C3,
NFE2L3, ECPAS, MRS2, ZNF440, ERICH5, FASTKD4, PAIP2B, CRISP2, ZNF626, TFCP2L1, CTD-2561J22.3, REEP6, DPPA2, KLHL34, PODXL, ARHGEF5, ICOSLG, THUMPD3, POLR1F, SLC16A10, PTPRN, ZNF723, ZNF649, RBM47, SAMHD1,
CDC50B, GFRA3, ZNF585A, DEPTOR, CHAC1, USP28, ZFP42, TXLNG, AARS1, SYT14, PHLDA3, ZNF844, ACP5, INPP5F, NLRP4, RP11-686D22.7, ZNF568, USO1, SGMS1, ZNF525, ZSCAN1, SESN2, HSP90AA1, CTD-3018O17.6, ZNF677,
BICDL1, UGT3A2, ZNF585B, ZNF616, SPP1, PALM3, EIF3B, SPINT2, ZNF826P, SLC2A14, EPHX3, ZNF513, FOXI2, SGK1, ESRP2, PSAT1, ICA1, FHIP1A, RIPK4, CLEC4G, ZNF788P, ZNF736, RP11-359E7.3, ZNF433, ZNF728,
CTD-2006C1.10, ARHGEF34P, KSR2, ZNF572, SFRP5, MGMT, LPAR3, TJP2, OSBPL10, SLFN12, VSIG10, MTHFD2, ZFP28, ZNF44, HERC5, ZNF700, OR2A9P, ZNF732, ZDHHC23, MARVELD2, SOX15, SLC44A1, PROCR, AASS, ZNF257,
PPL, CHP2, FGF4, RP11-510M2.4, ZNF135, FLNB, SLC1A5, MALL, NAPRT, KCTD14, NUDT16L2P, ZNF454, BNIP3P9, RP11-478C6.5, CTD-2666L21.1, ZNF799, MT1X, ZNF823, ADGRG5, ZNF93, CR1L, CBR1, ZNF518A, TDRP, ZNF502,
HEY2, SLC35F2, PDK3, SLC30A3, PLPP1, RASIP1, SLC37A1, PSPH, TRDN, TENT5D, DCAF12L1, ZNF876P, ZNF85, CILP2, CH507-9B2.5, LY75-CD302, SLC7A3, ASNS, ADM2, LOC102724560, PPM1H, RP11-313J2.1, KLRG2, ZNF486, LETM1P2,
LY75, LLNLR-285B5.1, NPTXR, ZNF483, ZNF667, PCDHB5, CST6, CCT8, RIMS4, MYH14, CYP4F22, FGFR4, NAP1L6P, HK1, C17orf107, HMX1, BMP7, ZNF578, ECHDC2, BNIP3P22, RBPJ, ACAN, TNFRSF8, GNPTAB, INHBE

Down-regulated or lower (249):
AADAT, ADAMTS10, AFF3, AL589743.1, ANGPTL2, ANKRD6, APBA2, APOLD1, ARC, ARHGEF40, ARK2C, ARPIN, ASIC1, ASXL3, ATOH8, B3GALT6, BAZ1A, BCHE, BCL7A, BEND3P1, BHLHE40, BMP5, BMS1P22, BNIP3L, BPI,
C5orf24, CAPN2, CCDC167, CCND2, CD99L2, CDH2, CDH4, CDK6, CDKN1C, CEP112, CFAP44, CHCHD2, CHD3, CHRD, CHRNA9, CMTM3, CNTFR, COL11A1, COL13A1, COL4A2, COL5A2, COL9A1, COLGALT2, COTL1, CPNE2,
CPXM1, CRABP1, CRB2, CSNK1A1P1, CUEDC1, CX3CL1, CYTL1, DAGLA, DCHS1, DENND2A, DENND2B, DMRT2, DRP2, DUXAP9, DYNC2I1, DYRK1B, EDNRB, EFNB1, EFNB2, EGLN1, ENC1, EPHA4, EVA1B, EVL, F13A1,
FGF10, FGFBP3, FKBP7, FRMD4A, FST, FZD1, FZD10, FZD3, GBX2, GDF10, GFRA2, GPR161, GPSM1, GRK1, GSTM3, HABP2, HDAC6, HDAC9, HOXA2, HOXB2, IFITM2, IGFBP2, IGFBP5, KCNQ1, KCTD17,
KIF25, KLF6, KLF7, LA16C-60H5.7, LAMP5, LAPTM5, LASP1NB, LGR5, LHFPL6, LIPG, LIX1L, LMF1, LOXL1, LOXL2, LPAR6, LRATD1, LRRC17, LRRC7, LSAMP, MACROH2A1, MACROH2A2, MAP1B, MAP7D1, MAPK10, MATN3,
MDFI, MED15P7, MEGF6, MEIS3, MEX3B, MLLT3, MLLT6, MMRN1, MX2, MXD4, NAB1, NBEAP3, NCALD, NDST4, NEFM, NKAIN2, NKX2-3, NOVA1, NR2F1, NR2F2, NUAK1, OLIG3, OPALIN, PARVG, PCDH18,
PCDHGB6, PCDHGC3, PCDHGC4, PCLAF, PDE4D, PDK1, PDLIM7, PFKFB4, PHC2, PIK3R1, PIK3R3, PLEKHO1, PMS2P5, POFUT4, POM121B, POMZP3, POU3F2, PPP1R14C, PREX1, PRMT8, PRXL2A, PTMS, RAI1, RALGDS, RASA4,
RASA4B, RBP1, RFTN2, RFX4, RGMA, RHOB, RHOJ, RNASE1, RNASEL, RNF145, RNF175, RNF19A, RNF212, RP11-211N8.3, RP11-216N14.5, RP11-496I2.5, RTL5, RWDD2B, SATB2, SDC3, SDHDP6, SDSL, SEMA3A, SEMA6C, SERPINA3,
SERPINA5, SHF, SHOX2, SIK1, SLC44A5, SLC9A9, SLITRK1, SMAD3, SNCG, SOCS3, SOX1, SOX9, SPOCK3, SPRY1, SPRY2, SPSB4, ST3GAL3, STK32B, SULT1C4, SYTL2, TAGLN3, TBC1D9, TCHP, TEDC1, TENM3,
THBS3, TLR4, TMEM169, TMEM273, TMSB15A, TNRC18, TRIB2, TRPC4, TSPAN3, TTC3P1, TYMS, USP3, VASH1, VIM, WFIKKN1, WLS, YAF2, ZEB1, ZEB2, ZNF382, ZNF410, ZNF467, ZNF521, ZNF703
